CPC019 PC3 24H-BRD-K06405410-10.0
Homo sapiens, Enrichr library LINCS L1000 Chem Pert

Set type: genes differentially expressed after treatment with a drug or compound
Resource: https://clue.io/

Up-regulated or higher (41):
- ADCYAP1 (adenylate cyclase activating polypeptide 1)
- CCDC144A (coiled-coil domain containing 144A)
- ANXA2P1 (annexin A2 pseudogene 1)
- PMP22 (peripheral myelin protein 22)
- BCR (BCR activator of RhoGEF and GTPase)
- BIRC5 (baculoviral IAP repeat containing 5)
- DNMT3L (DNA methyltransferase 3 like)
- CBLL1 (Cbl proto-oncogene like 1)
- ZSCAN12 (zinc finger and SCAN domain containing 12)
- SNCA (synuclein alpha)
- TANK (TRAF family member associated NFKB activator)
- EPS8 (EGFR pathway substrate 8, signaling adaptor)
- ANK1 (ankyrin 1)
- ACSF2 (acyl-CoA synthetase family member 2)
- ST3GAL6 (ST3 beta-galactoside alpha-2,3-sialyltransferase 6)
- PMPCA (peptidase, mitochondrial processing subunit alpha)
- TALDO1 (transaldolase 1)
- ADH5 (alcohol dehydrogenase 5 (class III), chi polypeptide)
- DEFB1 (defensin beta 1)
- ANXA2P2 (annexin A2 pseudogene 2)
- RARB (retinoic acid receptor beta)
- NPBWR2 (neuropeptides B and W receptor 2)
- ATP6V0C (ATPase H+ transporting V0 subunit c)
- ESR1 (estrogen receptor 1)
- CAPN10 (calpain 10)
- BAZ2A (bromodomain adjacent to zinc finger domain 2A)
- TANC2 (tetratricopeptide repeat, ankyrin repeat and coiled-coil containing 2)
- ITGB3 (integrin subunit beta 3)
- NR2F6 (nuclear receptor subfamily 2 group F member 6)
- AURKA (aurora kinase A)
- PNLIPRP2 (pancreatic lipase related protein 2 (gene/pseudogene))
- CFH (complement factor H)
- ADAMTS8 (ADAM metallopeptidase with thrombospondin type 1 motif 8)
- CDKN2D (cyclin dependent kinase inhibitor 2D)
- DPYSL4 (dihydropyrimidinase like 4)
- GADD45B (growth arrest and DNA damage inducible beta)
- TAOK2 (TAO kinase 2)
- GM2A (ganglioside GM2 activator)
- ASRGL1 (asparaginase and isoaspartyl peptidase 1)
- IL13RA1 (interleukin 13 receptor subunit alpha 1)
- EIF3G (eukaryotic translation initiation factor 3 subunit G)

Down-regulated or lower (22):
ADAM17 ALDH9A1 ANKRD36BP2 BECN1 BEX4 BNC2 BSPRY CACNG2 CNOT4 DDX19A DNASE2 DPP6 DUSP3 FKBP14 HTR2C JMJD6 KCND3 LOC100170939 METTL4 NOC2L RPAP1 TIMM17B
